Organism: Homo sapiens
Source: Harmonizome dataset LINCS L1000 CMAP Chemical Perturbation Consensus Signatures
Set type: small molecule perturbation
Association: gene-small molecule associations by differential expression of gene following small molecule perturbation
Measurement: gene expression by L1000 assay

Increased expression (211):
EYA3, RALB, OR52A1, WASHC5, KDM8, TAS2R14, ACOT13, PEF1, NEU3, RARS1, PTPN12, ASPH, GDF5, CCR5, DYNC1I2, PDCD5, JPT2, CEP41, TDRD12, NPY6RP, CCR2, CFAP74, SH3GLB1, FGF23, LUZP2,
APOL1, TCERG1, ACKR2, INA, MXRA8, PSMB6, MELK, ARL3, SLC20A2, MRPS18B, CUL4A, DGCR11, DLGAP1, RFX3, SPG21, PRPF38B, ANAPC13, FEZ2, DHX38, GTF2H1, TRMT13, NUP205, PSMD7, GPR52, HTN1,
OR5I1, FADD, TMEM43, PCID2, GLMN, ENTPD1, CPN1, GFRA4, HOXB3, IFNA4, HAUS5, SRRM1, TMEM248, FAM124B, CPA3, NECAP2, SLCO2B1, CDC5L, WIPF1, SLC10A1, CXCR6, ALDH18A1, FKBP15, MMACHC, TNFAIP1,
ITFG1, ID1, KCNC3, LARP7, TPRKB, UBE2I, FAIM, CPEB1, GPHN, SEM1, NIPAL2, PRDX3, GSE1, EIPR1, RORC, IRAK3, IGFBP4, PTPN7, SSB, FCAR, KCTD20, NF1, IDO1, SFTPC, RSL1D1,
KYAT3, PRB4, INPP1, NDUFS4, COPZ2, PDCD1LG2, KIR2DL4, HOXB6, ST3GAL5, ZKSCAN3, SLC5A7, PDE3A, HTN3, COL1A1, ANP32A, C1RL, NETO2, NXF2, EIF3J, MCFD2, ENOSF1, XPC, ACYP2, IKBKB, FGF5,
NSA2, UBE2V2, HOXB2, PPA2, GLIPR1, DCTN6, NIF3L1, CAPRIN1, STAB1, SIRAL2, YWHAH, CCL18, DERA, PGGT1B, ZMYND11, DUSP1, VIPR2, MARCHF7, MPHOSPH6, MYCBP, SYT2, GIGYF2, MSRB1, ODAD2, APIP,
CDKN1B, SCD5, CCNP, CTSC, ZNF302, PSMA1, DLK2, MBD4, PTPRO, STARD8, MAGEA3, MCM4, METTL3, ACADM, HEATR3, CEACAM4, ADRA1D, CD1A, SLC5A5, PLAGL1, PDHB, CSN2, ZBED5, PSMA7, SEC23IP,
PUM1, DPY19L2P2, COMMD10, ALCAM, LRRC61, CAPN7, BAZ1B, SCFD1, ANKS1B, PSMB2, LYRM2, PFN1, ORAI3, ZC3H7B, ALDH1L1, ASH1L, TMEM231, MAGEA12, ETV1, IFT38, EXOC2, ERO1A, IL15RA, OR7A5, LAMTOR5,
DR1, RPE, ANKRD17, ZNF33B, SNRPE, FMO4, CLNS1A, GATAD1, ORC3, SIK2, RPS10

Decreased expression (201):
RPIA, RBM38, EPB42, TMSB10, ASB6, SLC25A31, DDX4, IFNW1, FOXJ3, PIN1P1, SLC38A1, NKX3-1, ENDOG, LTK, AHSP, FOLR3, GID4, BRDT, PGK2, ADIPOR1, EIF2AK3, USP19, ASCC2, COLGALT1, SLC1A5,
ECHDC2, LGALS3, ALAS2, GMPR, AVP, SULT1C2, FNDC8, ABCB9, KLRF1, UBQLN3, GRN, XK, NPTX2, CCDC70, DHRS3, HAND2, NOL3, MXRA7, NOSIP, TEX14, TIMM44, BRINP3, TRAPPC8, JTB, CLOCK,
DNAJB1, FZR1, PPP2R3B, LDHAL6B, DCAF11, DHX34, ZNF468, PLLP, LIM2, HSPB8, CHKA, MAPKBP1, ICAM5, PPP6C, MAST4, CDS1, MAP2K3, TMEM115, CD320, PARD6B, XPO4, GTF3C1, SLC9A2, PPP1CC, PAQR3,
CHST8, BIN3, MAOB, OR1A2, SLC6A8, SYT1, FECH, CBLB, HOXD3, ATP6V0B, ANKRD1, MKRN1, RNF216, CNNM4, LCN1, BEST1, CCNT1, PPFIA3, ARHGAP4, SPATA6, SLC38A7, GRK1, FLAD1, MANF, TSKS,
ATXN2L, PSME4, SLC12A9, ZNF556, OPLAH, ATOSB, MMP17, GSC2, LOC283683, CDH15, BPGM, COLQ, TRAF2, ZNF304, ETV2, ITGA9, GALR1, BSG, ST6GALNAC4, CTNND2, ARF1, MAP3K3, ZNF473, KLK3, RNASET2,
ARL8B, CRY1, HLA-A, BRAP, NDUFV1, HBQ1, PDGFA, TMPRSS2, CLPB, SORBS1, HOXB13, WDTC1, ECM1, TMEM160, RHBDD3, PRF1, SYTL2, WIPI2, UPP1, ZNF606, LYPD3, SLC38A12, DCAF4, RBMXL2, PCYT1B,
ICAM4, ANPEP, SOCS7, SLC68A1, KLHL25, TEX264, PJA1, CT62, TPSD1, WASL, PLOD3, KLK11, LYPD1, ATP1A3, TECR, TMEM59L, SLC67A2, PRM2, PHGDH, CHD1, CCNJ, PCDHA10, DAZL, CKM, LFNG,
MUC6, USP4, ATP6V0A4, SEC14L4, SORL1, PI3, CTSW, KLK12, IRF3, DDRGK1, ATP6V1B1, DNASE1, BBC3, EPHA3, BLK, PLSCR2, ACSL3, CLSTN2, CEP85, REEP4, TFPT, CD79A, PIPOX, ACTL7B, GUSB,
SAR1A

Set: BRD-K21143905
